Baicalin_NCI-H23
Homo sapiens, Harmonizome dataset Tahoe Therapeutics Tahoe 100M Perturbation Atlas

Baicalin perturbation in NCI-H23 cell line (Tahoe Therapeutics)

Set type: drug perturbation
Association: gene-drug perturbation associations by differential expression of gene following drug perturbation
Measurement: gene expression by RNA-seq

Increased expression (100):
MCL1, VCL, ITPR2, HNRNPA2B1, INTS6, ELL2, ITGB1, PRELID2, PDLIM5, OSMR, DOCK5, ACTN1, PHLDB2, EEF2, WWOX, SMURF2, AEBP2, GBE1, RAB7A, MDGA2, HIVEP2, THSD4, PRKCE, KCNQ5, HNRNPH1,
MCTP1, DSCAM, PTPRN2, ZSWIM6, SPRED2, KCNMA1, EXT1, FMNL2, HOMER1, FLNA, DST, SEMA3C, PPP1R15A, VMP1, CPNE1, WNT2B, ATXN1, CAPRIN2, KRT18, LOXL2, NEK10, RPSA, TRA2A, PLEC, KLF7,
SUPT3H, MACROD2, RABGAP1L, KLF6, TRAPPC9, TFPI, NR4A3, KIAA1328, HMGA2, CTNND1, PCBP2, MYH9, SMAD3, PER1, CUL3, SVIL, DCAF8, FHIT, INTS1, TRMT11, WDR1, DDIT3, DDX3X, RBM19, NFE2L1,
AGAP1, CAPZB, PDE10A, LDHA, PRH1, MYO1E, MTERF1, FERMT2, XPOT, PMEPA1, DDX39B, NT5E, CTNNB1, TRIM59, SLC4A7, TEX14, USP47, DCBLD2, SLC35F3, DOCK1, PTPN1, RPTOR, ASXL1, SUMF1, DENND1A

Decreased expression (100):
- GAPDH (glyceraldehyde-3-phosphate dehydrogenase)
- TFPI2 (tissue factor pathway inhibitor 2)
- PABPC1 (poly(A) binding protein cytoplasmic 1)
- KTN1 (kinectin 1)
- SLC2A3 (solute carrier family 2 member 3)
- AKAP12 (A-kinase anchoring protein 12)
- HSP90B1 (heat shock protein 90 beta family member 1)
- KDM2A (lysine demethylase 2A)
- RPS27 (ribosomal protein S27)
- PTMA (prothymosin alpha)
- ASH1L (ASH1 like histone lysine methyltransferase)
- RTN4 (reticulon 4)
- CALM2 (calmodulin 2)
- RPS6 (ribosomal protein S6)
- GRAMD1B (GRAM domain containing 1B)
- ZFR (zinc finger RNA binding protein)
- RPS8 (ribosomal protein S8)
- RPS29 (ribosomal protein S29)
- BBX (BBX high mobility group box domain containing)
- ACTR2 (actin related protein 2)
- TMSB10 (thymosin beta 10)
- XPO1 (exportin 1)
- TOP2A (DNA topoisomerase II alpha)
- MKI67 (marker of proliferation Ki-67)
- RPS21 (ribosomal protein S21)
- PPP2R5E (protein phosphatase 2 regulatory subunit B'epsilon)
- RPL23 (ribosomal protein L23)
- PFN1 (profilin 1)
- HSP90AB1 (heat shock protein 90 alpha family class B member 1)
- NCAPD2 (non-SMC condensin I complex subunit D2)
- IGF2BP3 (insulin like growth factor 2 mRNA binding protein 3)
- RPLP1 (ribosomal protein lateral stalk subunit P1)
- ARID2 (AT-rich interaction domain 2)
- PTK2 (protein tyrosine kinase 2)
- CAPZA1 (capping actin protein of muscle Z-line subunit alpha 1)
- GATAD2B (GATA zinc finger domain containing 2B)
- PDIA6 (protein disulfide isomerase family A member 6)
- RAB10 (RAB10, member RAS oncogene family)
- PRKRIP1 (PRKR interacting protein 1)
- RPS19 (ribosomal protein S19)
- RNF38 (ring finger protein 38)
- ADAR (adenosine deaminase RNA specific)
- HNRNPU (heterogeneous nuclear ribonucleoprotein U)
- RPS15 (ribosomal protein S15)
- PPFIA1 (PPFI scaffold protein A1)
- SCAF11 (SR-related CTD associated factor 11)
- KIF5B (kinesin family member 5B)
- RPL26 (ribosomal protein L26)
- RAB6A (RAB6A, member RAS oncogene family)
- NPM1 (nucleophosmin 1)
- NAP1L1 (nucleosome assembly protein 1 like 1)
- SEPTIN7 (septin 7)
- BMPR2 (bone morphogenetic protein receptor type 2)
- RPL37A (ribosomal protein L37a)
- PHIP (PHIP subunit of CUL4-Ring ligase complex)
- GOLGA4 (golgin A4)
- WNK1 (WNK lysine deficient protein kinase 1)
- RICTOR (RPTOR independent companion of MTOR complex 2)
- RPL38 (ribosomal protein L38)
- LATS2 (large tumor suppressor kinase 2)
- TLK1 (tousled like kinase 1)
- TAX1BP1 (Tax1 binding protein 1)
- RPLP2 (ribosomal protein lateral stalk subunit P2)
- PDIA3 (protein disulfide isomerase family A member 3)
- EIF5B (eukaryotic translation initiation factor 5B)
- ROCK2 (Rho associated coiled-coil containing protein kinase 2)
- SCD (stearoyl-CoA desaturase)
- MYL12B (myosin light chain 12B)
- KHDRBS1 (KH RNA binding domain containing, signal transduction associated 1)
- RPL37 (ribosomal protein L37)
- ZNF292 (zinc finger protein 292)
- ERO1A (endoplasmic reticulum oxidoreductase 1 alpha)
- WASF2 (WASP family member 2)
- RPL19 (ribosomal protein L19)
- RPL11 (ribosomal protein L11)
- LRPPRC (leucine rich pentatricopeptide repeat containing)
- RSF1 (remodeling and spacing factor 1)
- TPI1 (triosephosphate isomerase 1)
- RPL36A (ribosomal protein L36a)
- PPME1 (protein phosphatase methylesterase 1)
- PIP5K1A (phosphatidylinositol-4-phosphate 5-kinase type 1 alpha)
- CCND2 (cyclin D2)
- KMT2A (lysine methyltransferase 2A)
- ZNF638 (zinc finger protein 638)
- FTL (ferritin light chain)
- SMARCC1 (SWI/SNF related BAF chromatin remodeling complex subunit C1)
- CENPF (centromere protein F)
- RPS10 (ribosomal protein S10)
- RPL35 (ribosomal protein L35)
- EIF1 (eukaryotic translation initiation factor 1)
- RPL31 (ribosomal protein L31)
- RPL12 (ribosomal protein L12)
- IGF2 (insulin like growth factor 2)
- RPL32 (ribosomal protein L32)
- TXNRD1 (thioredoxin reductase 1)
- SINHCAF (SIN3-HDAC complex associated factor)
- CANX (calnexin)
- MIS18BP1 (MIS18 binding protein 1)
- MED13L (mediator complex subunit 13L)
- SMCHD1 (structural maintenance of chromosomes flexible hinge domain containing 1)
